A549 ANACARDIC ACID 1ΜM 24H
Homo sapiens, Enrichr library Sciplex Drug Perturbation Signatures 2025

Set type: genes differentially expressed after treatment with a drug or compound
Resource: https://jaspar.elixir.no/

Up-regulated or higher (500):
AAGAB, AAK1, ABCC1, ABTB3, ACIN1, ACSL3, ACTG1, ADAM10, ADAM9, ADGRE5, ADGRV1, AGR2, AHCYL1, AHI1, AK1, AKAP10, AKR1B1, AKR1B10, AKR1C1, AKR1C2, AKR1C3, ALDH1A1, ALDH3A1, ALG3, ANKH,
ANKRD13C, AOPEP, APLP1, APRT, ARHGAP11B, ARHGAP18, ARID2, ARID4B, ARL4C, ARPP19, ASH1L, ASPH, ASPM, ATAD5, ATP1B1, ATP2B1, ATP5F1B, ATP8B1, ATRAID, ATXN7L1, BASP1, BICD1, BOD1L1, BPTF, BSG,
BUB1B, BUD23, BZW2, CA12, CALR, CALU, CANX, CAPN2, CARHSP1, CARNMT1, CCDC18, CCDC80, CCDC88A, CCT3, CD151, CD81, CD9, CDC25C, CEACAM19, CENPB, CENPE, CENPF, CENPP, CEP128, CEP192,
CFDP1, CHCHD2, CHCHD6, CHD1, CHD8, CKAP5, CLDN2, CLIP1, CLPTM1, CLTC, CLU, CMSS1, CNKSR3, COL4A4, COL5A2, COLGALT1, COPA, COPS3, COQ5, CPNE4, CPNE8, CRY1, CSDE1, CST3, CTCF,
CTDSPL, CTNNB1, CTSD, CUL3, CUL4B, CUL5, DAG1, DAZAP2, DBF4, DBI, DCAF1, DCTN4, DFFA, DGKZ, DHCR7, DHX36, DHX57, DHX9, DIAPH3, DIS3L, DNAJC5, DNM1L, DNMT1, DOCK10, DPYD,
DSPP, DST, DYNC1H1, ECT2, EDEM2, EDEM3, EEF2, EIF4B, ELOF1, EMC10, EMP3, ENO1, EPAS1, EPC1, EPS15L1, ERP44, EVA1C, EVI5, EYA4, FADS2, FAF1, FAM135A, FAM13A, FAM13B, FAM168B,
FAT1, FBXO17, FBXO38, FKBP5, FOXM1, FOXO1, FSD1L, FTH1, FTL, FXYD5, FZR1, GAB2, GABPB2, GAPDH, GCN1, GDI2, GDNF, GGA3, GINS1, GLG1, GLIS3, GNAQ, GNPDA1, GOLM1, GPAA1,
GPAT3, GPATCH8, GPBP1, GPC1, GPHN, GRB2, GSTCD, GTF2A2, GTF2I, HDAC2, HDAC3, HEXA, HNRNPR, HNRNPU, HORMAD1, HP1BP3, HSP90AA1, HSP90AB1, HSP90B1, HSPA4, HSPA8, HSPD1, HSPG2, HUWE1, IGF2BP1,
IGFBP4, ILF3, ILRUN, IQGAP2, IRAK1, IRS1, ITGA2, ITPRID2, JADE2, JAG1, JAK1, JAZF1, JPT1, KATNBL1, KCTD3, KDELR1, KIF14, KIF23, KIF2C, KIF3C, KIF5B, KMT2C, KMT2D, KPNA1, KPNA2,
KPNB1, KRT18, KRT7, KRT8, KRT81, KTN1, LAMB1, LAMP2, LCOR, LMAN2, LMF2, LMNA, LMNB2, LOC112694756, LRP1B, LRP8, LSG1, LSM4, LTAP1, LTBP4, MAD1L1, MAGT1, MAP2K1, MAP3K9, MAP4,
MAP4K3, MAP7, MARCKS, MAST2, MCFD2, MCM4, MCM8, MDH2, MFGE8, MGME1, MIER1, MINK1, MKNK2, MLPH, MORC4, MTDH, MUC5AC, MYBBP1A, MYH9, MYL12B, MYO18A, NAA35, NAT8, NCKAP5, NDC1,
NDFIP1, NDUFS1, NEB, NEBL, NFIB, NKAIN3, NKAP, NME1, NOLC1, NQO1, NR2F2, NR5A2, NRDC, NRP1, NUCKS1, NUFIP2, NUMA1, NUP205, NUP58, NUP88, NUTF2, OAZ1, OGA, P4HA1, PACS1,
PACSIN2, PAK4, PANK3, PARD3, PARP1, PBX1, PBX3, PCLAF, PCM1, PCYOX1, PDE7B, PDK4, PEAK1, PFN1, PHAX, PHF20, PHF20L1, PHF3, PKM, PLCE1, PLCH1, PLEC, PLOD1, PMM2, PNISR,
POLE, POLK, PPIB, PPM1H, PPP1CC, PPP1R14B, PPP3CA, PPP4R3A, PPP4R3B, PRKDC, PRPSAP2, PRR11, PRRC2B, PRRC2C, PSMD1, PSMD2, PTGES2, PTGES3, PTMA, PTPN12, PTPRA, PTPRJ, PTPRM, PYGB, RAB12,
RAB27B, RAB33B, RAPGEF2, RBL1, RBM3, RCC1, RERE, RNASE3, RNF167, RNPEP, ROCK2, RORA, RPL10A, RPL39, RPL4, RPL8, RPLP0, RPLP1, RPS11, RPS3, RPS8, RRBP1, RRP7A, RSRC1, S100A10,
S100A6, SAE1, SAMD8, SAR1A, SCAMP3, SCARA3, SCD, SCLT1, SCRN1, SDC1, SEC11A, SEC31A, SEL1L, SELENOI, SEM1, SEMA3C, SEPTIN6, SERF2, SIL1, SKAP2, SKIC3, SKP1, SLC38A1, SLC38A7, SLC48A1,
SLC7A11, SLC7A5, SMAP1, SMC3, SMC4, SMCHD1, SMG1, SMYD3, SNAP25, SNRPA, SNRPB, SPTAN1, SRC, SRRM2, SRSF3, SSBP2, SSH2, SSR4, STAG2, STAU1, SYNGR2, TAX1BP1, TCF7L2, TEAD1, TESC,
TFAP2A, TFPI2, TGFBI, THADA, TIMM50, TK1, TLN1, TM4SF1, TM4SF4, TMBIM6, TMEM123, TMEM131, TMEM267, TMPO, TMSB10, TMX1, TNPO2, TOB1, TOMM20, TOP2A, TOP2B, TOR1AIP2, TPD52L1, TPI1, TPM2,
TPM3, TRA2B, TSPAN14, TSR1, TTC17, TTI1, TUBA1B, TUBB, TULP3, TXNL4A, TXNRD1, U2AF2, UBC, UBE2E1, UBE2M, UBE2Q2, UBE4A, UBR5, UBTF, UCHL1, UGDH, UNC93B1, URI1, USP7, USP9X,
UTP18, VAC14, VAPA, VDAC1, VIM, VPS72, VTA1, VTI1A, WDFY3, WDR35, WDR72, WNT7B, XRCC5, XRCC6, YWHAB, YWHAE, YWHAG, ZBTB10, ZER1, ZFR, ZMYND8, ZNF592, ZNF618, ZRANB3, ZSWIM6

Down-regulated or lower (499):
ABCB7 ABCC2 ABCC3 ABCC4 ABHD3 ABL2 ACACA ACER3 ACOD1 ACTN1 ACYP2 ADAM17 ADAMTS10 ADCY8 AFDN AGAP1 AGFG1 AKT2 AKT3 ALDH3B1 ANK3 ANKIB1 ANKRD11 ANO6 ANXA13
AP1G1 AP3B1 APP ARB2A AREG ARHGAP12 ARHGAP17 ARHGAP21 ARHGAP24 ARHGAP26 ARHGAP35 ARHGAP5 ARHGEF12 ARHGEF28 ARHGEF3 ARID1A ARIH1 ARL15 ARPC2 ASCC3 ATE1 ATOSA ATRN ATXN1 ATXN2
ATXN3 AUTS2 AVEN AVL9 BAIAP2L1 BAZ1B BAZ2B BCAS3 BICC1 BICDL1 BMPR1B BRAF BRD10 BRWD3 BTBD10 BTBD7 CAAP1 CACNA2D1 CACNB4 CAMKMT CAPN7 CBFA2T2 CCDC92 CCNY CCT4
CDC27 CDC42BPB CDK13 CDK8 CDR2 CDS2 CEP135 CEP350 CEP85L CFAP36 CHD9 CHPT1 CHST11 CLIP2 CMIP CMTM4 CNNM2 CNOT10 CNTN1 CNTNAP3B COL4A5 COP1 CORO1C CP CPLANE1
CREM CSGALNACT1 CSNK1D CTBP2 CTNNA1 CUX1 CYB5B CYBA CYP20A1 CYP24A1 CYRIB DAPK1 DCAKD DCDC2 DDHD2 DGKD DHX32 DIAPH2 DNAAF9 DNPEP DOCK5 DOCK7 DOCK8 DPY19L3 DYNC2I1
ECHDC2 EDARADD EFNA5 EHBP1 EIF2B3 EIPR1 ELF2 ENOSF1 EPS8 ERC2 ERGIC1 ERRFI1 ETFA EXOC6B FAF2 FAM20B FAM222B FBXL18 FCGBP FCHSD2 FDPS FER FGD6 FGF13 FMNL2
FNBP1 FNDC3A FOSL1 FOXP1 FRMD3 FUS GABRB3 GALNT10 GAREM1 GBE1 GCNT3 GFOD1 GK5 GMDS GNA12 GNAI1 GNB1 GON4L GPCPD1 GPRC5A GRAMD1B GTPBP4 HACD2 HDAC8 HEATR5A
HEATR5B HERC4 HGSNAT HIP1 HMGCS1 HPCAL1 HSD17B14 HSPA9 IARS1 IMMT INTS2 IQCK ITGA3 ITGB4 ITPR2 JMJD1C KANK2 KANSL1 KANTR KDM3B KDM6A KHDC4 KIF1B KIFC3 KLHL24
KLHL8 KYNU LARP1 LARP4 LGSN LIMCH1 LLGL2 LMTK2 LPGAT1 LPP LRMDA LRRFIP1 LRRFIP2 LYPLA1 MACROD2 MAML3 MAP2K4 MAPK14 MCU MDM2 MED13 MEGF9 METAP2 MGLL MGRN1
MIA2 MICU1 MICU2 MITF MKLN1 MLLT3 MLXIP MMAB MRPL13 MRPL41 MSI2 MTCH2 MTRFR MTUS1 MUC5B MYADM MYLK MYO1B MYO1D MYO9A MYOF NAA15 NACA NBAS NBEA
NBEAL1 NCOA1 NCOA2 NCOA7 NF1 NFAT5 NFIA NINL NIPBL NLN NOSIP NPAS2 NR1D2 NR3C1 NR6A1 NRG1 NRIP1 NT5C2 NT5DC1 NTN4 NUDCD3 NUMB NUP133 OLA1 OPHN1
OS9 OSBPL11 OSBPL3 P3H4 PAFAH1B1 PALLD PAN3 PAPPA PARD3B PARD6B PARN PATJ PAWR PCCA PCDHB11 PCDHB16 PCED1B PCNX1 PCNX2 PCSK5 PDE10A PDE4D PDE7A PDLIM5 PHACTR4
PHF21A PHIP PI4KA PIAS1 PIK3C2A PIP5K1A PLD3 PLEKHA5 PLEKHA7 PLEKHH2 PLS1 PMEPA1 POC1B POTEF POU2F1 PPFIBP1 PPHLN1 PPP1R12A PPP1R21 PPP2R5C PPP6C PRKCA PRKCI PRKCSH PRPF40B
PSEN1 PSMD11 PTEN PTGR1 PTPN14 PTPRK QKI R3HDM1 R3HDM2 RAB10 RAB11FIP3 RAD9A RALGAPA1 RAP1GDS1 RASAL2 RB1CC1 RBFOX3 RBM26 RBM4 RBM47 RBM5 RBM6 RBMS2 RBPMS RCOR1
REEP3 REV3L RHPN2 RICTOR RILPL1 RIN2 RNF111 RNF145 RNF19A RNF213 RNF217 RPH3AL RPL23 RPLP2 RPRD2 RPS21 RPS27L RPS6 RPS6KB1 RRAS2 RSBN1L RSF1 RSPO3 S100A11 SBF2
SBNO1 SENP6 SEPTIN10 SEPTIN11 SERINC5 SERPINB1 SERPINB6 SERPINE1 SETBP1 SETD5 SEZ6L2 SF3B1 SGCE SGMS1 SH3PXD2B SH3RF1 SHANK2 SIK3 SIN3A SINHCAF SIPA1L3 SLC23A1 SLC25A37 SLC35D2 SLC38A9
SLC39A11 SLC6A16 SMG6 SOS2 SP3 SPAG9 SPATS2 SPRED2 SQSTM1 SSH1 ST3GAL3 STAT3 STXBP5 SUCLG2 SUPT6H SYAP1 SYBU SYNJ2 SYT1 TACC2 TAF15 TANC2 TANK TAOK1 TAOK3
TARBP1 TASOR2 TBC1D5 TCF12 TCF20 TENT2 TFDP2 TFG TFPI TGIF1 THRB THSD4 THSD7A TLK2 TM4SF20 TMCC1 TMEM117 TMEM156 TMEM248 TMEM65 TMTC3 TNPO1 TNRC6B TNS3 TOM1L1
TOM1L2 TPCN1 TPD52 TPM1 TRAK1 TRERF1 TRIO TRPC1 TRPM7 TSC22D2 TSG101 TSLIG1 TTC28 TUBB6 TXN2 UBE2D2 UBE2H UBE3C UBE4B UBR2 UHRF2 ULK2 UNK USP15 USP32
USP40 USP47 VDAC2 VPS35L VPS54 VPS8 WARS2 WDR25 XBP1 XPO1 XPR1 XRN1 YTHDF2 YWHAQ ZBTB20 ZBTB38 ZBTB4 ZCCHC10 ZCCHC7 ZFAND3 ZFC3H1 ZMYM2 ZNF644 ZZZ3
